LJP006 HS578T 24H-selumetinib-0.37
Homo sapiens, Enrichr library LINCS L1000 Chem Pert

Set type: genes differentially expressed after treatment with a drug or compound
Resource: https://clue.io/

Up-regulated or higher (54):
TNS1, TSC22D3, SLC1A4, MBNL2, AOPEP, PCP4, SIRT3, DACH1, INSR, SOCS2, YPEL5, FNBP1, PPBP, DSTN, CEBPD, IFITM1, IGFBP2, CDC50B, MN1, DDR1, HLA-DQA1, INPP4B, STOM, ARID5B, ASS1,
ENO2, TPD52L1, TBXA2R, ADA, KRT14, CFB, IFITM2, CD58, CREB1, PGGHG, KLF7, ATP1B1, CRABP2, PDZK1IP1, ITGA8, SSBP2, REEP1, VTCN1, ANXA3, FLRT3, ADIRF, FBLN1, SLC6A8, KRT8, CYP4B1,
CLPX, H2AC6, AGL, PER1

Down-regulated or lower (101):
- APBB2 (amyloid beta precursor protein binding family B member 2)
- ASF1B (anti-silencing function 1B histone chaperone)
- ASPH (aspartate beta-hydroxylase)
- AURKA (aurora kinase A)
- AURKB (aurora kinase B)
- BRCA1 (BRCA1 DNA repair associated)
- CADPS2 (calcium dependent secretion activator 2)
- CCL19 (C-C motif chemokine ligand 19)
- CCNA2 (cyclin A2)
- CCND1 (cyclin D1)
- CCND2 (cyclin D2)
- CCNF (cyclin F)
- CDC20 (cell division cycle 20)
- CDC25A (cell division cycle 25A)
- CDC45 (cell division cycle 45)
- CDC6 (cell division cycle 6)
- CDK1 (cyclin dependent kinase 1)
- CENPU (centromere protein U)
- CEP55 (centrosomal protein 55)
- COL5A2 (collagen type V alpha 2 chain)
- CSE1L (chromosome segregation 1 like)
- DBF4 (DBF4-CDC7 kinase regulatory subunit)
- DDAH1 (dimethylarginine dimethylaminohydrolase 1)
- DDX39A (DExD-box helicase 39A)
- DDX3Y (DEAD-box helicase 3 Y-linked)
- DHFR (dihydrofolate reductase)
- DKK1 (dickkopf Wnt signaling pathway inhibitor 1)
- DTL (denticleless E3 ubiquitin protein ligase adapter)
- DUSP6 (dual specificity phosphatase 6)
- EFHD2 (EF-hand domain family member D2)
- EIF1AY (eukaryotic translation initiation factor 1A Y-linked)
- ENC1 (ectodermal-neural cortex 1)
- ERAP2 (endoplasmic reticulum aminopeptidase 2)
- ETV1 (ETS variant transcription factor 1)
- ETV5 (ETS variant transcription factor 5)
- EZH2 (enhancer of zeste 2 polycomb repressive complex 2 subunit)
- FABP7 (fatty acid binding protein 7)
- FANCI (FA complementation group I)
- FEN1 (flap structure-specific endonuclease 1)
- FOSL1 (FOS like 1, AP-1 transcription factor subunit)
- GATM (glycine amidinotransferase)
- GINS1 (GINS complex subunit 1)
- GINS2 (GINS complex subunit 2)
- H2AX (H2A.X variant histone)
- HELLS (helicase, lymphoid specific)
- HMGB2 (high mobility group box 2)
- JADE2 (jade family PHD finger 2)
- KDM5D (lysine demethylase 5D)
- KIF18B (kinesin family member 18B)
- LGR5 (leucine rich repeat containing G protein-coupled receptor 5)
- LIG1 (DNA ligase 1)
- MAD2L1 (mitotic arrest deficient 2 like 1)
- MAFB (MAF bZIP transcription factor B)
- MCM10 (minichromosome maintenance 10 replication initiation factor)
- MCM2 (minichromosome maintenance complex component 2)
- MCM3 (minichromosome maintenance complex component 3)
- MCM4 (minichromosome maintenance complex component 4)
- MCM5 (minichromosome maintenance complex component 5)
- MCM7 (minichromosome maintenance complex component 7)
- MELK (maternal embryonic leucine zipper kinase)
- MYBL1 (MYB proto-oncogene like 1)
- NASP (nuclear autoantigenic sperm protein)
- NEK2 (NIMA related kinase 2)
- NEMP1 (nuclear envelope integral membrane protein 1)
- NET1 (neuroepithelial cell transforming 1)
- NT5E (5'-nucleotidase ecto)
- NUP85 (nucleoporin 85)
- ORC6 (origin recognition complex subunit 6)
- PBK (PDZ binding kinase)
- PCLAF (PCNA clamp associated factor)
- PCNA (proliferating cell nuclear antigen)
- PHLDA1 (pleckstrin homology like domain family A member 1)
- PHLDA2 (pleckstrin homology like domain family A member 2)
- POLE2 (DNA polymerase epsilon 2, accessory subunit)
- PRC1 (protein regulator of cytokinesis 1)
- RFC2 (replication factor C subunit 2)
- RFC3 (replication factor C subunit 3)
- RGS4 (regulator of G protein signaling 4)
- RRM2 (ribonucleotide reductase regulatory subunit M2)
- SFRP1 (secreted frizzled related protein 1)
- SHCBP1 (SHC binding and spindle associated 1)
- SLC20A1 (solute carrier family 20 member 1)
- SNAP25 (synaptosome associated protein 25)
- SPRY2 (sprouty RTK signaling antagonist 2)
- ST3GAL5 (ST3 beta-galactoside alpha-2,3-sialyltransferase 5)
- STEAP1 (STEAP family member 1)
- STMN1 (stathmin 1)
- STX1A (syntaxin 1A)
- SUV39H1 (SUV39H1 histone lysine methyltransferase)
- TACC3 (transforming acidic coiled-coil containing protein 3)
- TGFBR2 (transforming growth factor beta receptor 2)
- THBS1 (thrombospondin 1)
- TIMELESS (timeless circadian regulator)
- TOP2A (DNA topoisomerase II alpha)
- TRIP13 (thyroid hormone receptor interactor 13)
- TYMS (thymidylate synthetase)
- UBE2C (ubiquitin conjugating enzyme E2 C)
- VRK1 (VRK serine/threonine kinase 1)
- WNT5A (Wnt family member 5A)
- YKT6 (YKT6 vesicular SNARE protein)
- ZWINT (ZW10 interacting kinetochore protein)
